Organism: Homo sapiens
Source: Harmonizome dataset NIBR DRUG-seq U2OS MoA Box Gene Expression Profiles
Set type: drug perturbation
Association: gene-drug perturbation associations by differential expression of gene following drug perturbation
Measurement: gene expression by RNA-seq

Increased expression (1):
THOC6

Gene list: BF-34-DG44_0.01uM
Dose=0.01uM, CID 6509858 (Novartis, 6509858)
Link: https://pubchem.ncbi.nlm.nih.gov/compound/6509858
